Gene set: Myd88 Inducing Tlr2 Cd14 GSE70135 1
Species: Mus musculus
Database: Enrichr library RNAseq Automatic GEO Signatures Mouse
Study: GSE70135
Set type: genes differentially expressed between conditions of a GEO RNA-seq study

Up-regulated or higher (250):
Ugt8a, Krt6b, Aqp5, Serpinb3a, Mt4, Gpr55, Ndnf, Tiam1, Hif1a, Mansc1, Trp63, Stfa2, Csta1, Tspan14, Crot, Klf5, Muc15, Mall, Nebl, Krt13, Tmem45a, Galnt6, Runx2, Lyg1, Il36a,
Plekhg1, Tprg1, Skint3, Mab21l4, Cldn17, Spdef, Gja1, Gpa33, Pld1, Sprr3, Tfap2a, Pdzk1ip1, Abo, Scel, Nr1i2, Pdlim2, Muc4, Acsbg1, Mst1, Gpr87, Niban2, Cd44, Bcl11b, Sh3kbp1, Col9a3,
Defb4, Nectin4, Fetub, Atp10b, Ephx3, Gch1, P2rx4, Capg, Prdx6, Iffo2, Tm4sf20, Ppl, Anxa1, Rhbg, Phyhip, Cfi, Galnt7, Smoc1, Ptgs2, Otop2, Plekhn1, GM28046, Fstl4, Wfdc5, Sox2,
Vav3, Ephb2, Defb14, Adam28, Mup18, Rnf150, Clrn3, Bkgd, Hoxc6, Gpx2, Mcpt2, Vopp1, Wars1, Atp13a5, Lrg1, Gm379, Serpinf2, Slc5a1, Mug5, Bbox1, Duox1, Crnn, Ptpre, Ephb6, Nectin1,
Spink12, Myo3a, Serpinb5, Grhl3, Ggt6, Papln, Glb1, Pglyrp1, Clu, Abca5, Fam111a, Tmem40, Lypd3, Hoxc8, Tmcc3, Serpinb11, Clcn2, Ms4a8a, Trim40, Arg1, Krt14, Serpina9, Kcnk1, Ca12, Sdc1,
Slc5a9, Crybg2, Fat2, Slc34a2, Unc93a2, Clca2, Rgs17, Ankk1, Elovl5, Onecut2, Neurl3, Trim31, Pinlyp, Tmprss4, Ccnd1, Rhov, Arhgef10l, Trex2, Mmp28, Cyp4f40, Ly6d, Liph, Dclk1, Cftr, Muc3a,
2810459M11Rik, Bpifb1, Scnn1g, Golm1, Cela1, Lgals7, Dapl1, Krt15, Dsg1a, Plscr1, Vps37c, Ripply3, Adgrf4, Tgm1, Sema4d, Krt1, Lama3, Klk14, Crabp2, Tmem154, Skint6, Wnt10a, 2300002M23Rik, Epcam, Ehf,
Tmc5, Bpifb5, F5, Krt10, Zfp704, Padi1, Sh3pxd2b, Lce1l, IL1F9, Gm34583, Atp6v0d2, Ltf, Barx2, Crct1, Upk3bl, St8sia6, Scara3, St3gal4, Sprr2d, Dsg3, Sptlc3, Trim29, Aadacl2fm1, Krt5, Krt6a,
Lrp5, Krt7, Il36b, Sprr2a3, Ceacam1, Amtn, Aadacl2, Naip5, AIM1, Pla2g4d, Lce3d, Galnt1, Itih2, BC100530, Krt17, Tacstd2, Col17a1, Tff2, Krtdap, Synj2, Defb1, Acod1, Sprr2e, Ces2f, Plk1,
Pkp1, Enc1, Asz1, Wnt7b, Pold3, Kif5c, Cyp2d34, Dmkn, Dsg1b, Gjb2, Cldn2, RP23-281F13.1, Gjb6, Hgfac, Calml3, Hopx, Pglyrp4, Anxa9, Gkn3, Tspan6, Cda, Cyp2f2, Pigr, Tlcd3a, Egfl6

Down-regulated or lower (250):
Tmem42, Uqcrh, Elapor2, Amy1, Chka, Pdk2, Gck, Smarca1, Ptov1, Uqcrb, Idh3g, Tmem171, Stx1a, Mapk8ip1, Tmem89, Cfl2, Mpc1, Tmx4, Sdhb, Arl3, Lypd6, Bckdhb, Adhfe1, Prdx5, Bloc1s1,
Fa2h, Ndufv3, Mpnd, Syp, Bin1, Ndufa13, Rmnd1, Gipr, Fbxo21, Cd74, Asap3, Slc7a2, Gatd3a, Cox7a1, Uqcr11, Pard6a, Cat, Ogdhl, Atg16l2, Hdc, Smarcd3, Ctxnd1, Coq10a, Gmnn, Ndufa8,
Ndufa9, Gde1, Ndufb3, Hagh, Selenbp1, Slc18a2, Ptms, Tlcd1, Cox4i1, Sorbs3, Echdc2, Galt, Fkbp6, Cyp2u1, Lrrc24, Akr1c19, Ivd, Slc28a2, Sfxn3, Kxd1, Ndufb10, Ntan1, Abhd3, Gstm5, Fh1,
Cox6b1, Mcee, Atp5mf, Rab17, Akt2, Chchd7, Proc, Nherf2, Tmem86a, C1qa, Mecr, Gstz1, Slc25a39, Dctn6, Acadm, Rab3a, Il11ra1, Myo15a, Ndufb11, Ndufa7, Mgmt, Cox7c, Arhgap6, Rcan1, Afmid,
Ephx1, Vegfb, Ndufa11, Hsd17b10, Gas6, Get4, Nrbp2, mt-Nd6, Idh2, Calm2, Cox7a2, Rundc3a, Bex4, Eloc, Oaz2, Tmem119, Ndufb7, Ndufv2, Sacs, Cish, Mccc2, Sirt2, Ndufb8, Smim11, Ndufb9,
Cd320, Atp5pd, Ppp2r2b, D630003M21Rik, Atp5po, Rbpms, Cox6c, Fastk, Rnf112, Ndufc1, Klc2, Nnt, Rfx6, Cplx2, Mpc2, Hsd17b8, Atp5mk, Atp5f1e, Zdhhc2, Grina, Pbx3, Ndufs3, Dmac2, Dnaja4, Prdx2,
Tcta, Kyat3, Acot13, Atp5mg, Eno3, Pcbp3, Cox20, Bckdha, Ndufa2, Mcrip2, Entrep1, Mtfr1l, P3h4, Fnip2, Auh, Pdlim4, Gabarapl1, Coq9, Cox7b, Arhgap22, Tmem242, Ak1, Atp5pf, Isyna1, Msra,
Arhgef15, Tsen54, Ntrk3, Glod5, Msrb2, Uqcrfs1, Ndufa5, Clybl, Gkap1, Ndufb5, Fam161a, Insrr, Anapc13, Fah, Gpr146, Coxfa4, Fdxr, Slc25a3, Dusp3, Arhgdig, Pcbd1, Rgs11, Necab2, Isoc2a, Gcdh,
Iah1, Snx18, Mapk1ip1, Gmpr, Rpp21, Dtnbp1, Slc48a1, Echdc3, Slc25a4, Ndufs5, Hdgfl3, Tusc3, Mrps21, Txnrd2, Map1lc3a, Fgfrl1, Ldhb, Iscu, Hibadh, Fez2, Nme2, Parp16, Gpt, Amigo3, Tmem161b,
Rnf186, Haghl, Ndufa10, Commd1, Ndufs8, Adcy7, Clpp, Bri3, Slc26a6, Lhfpl5, Plekhb1, Mapre3, Lrpap1, Hdac11, Stk11, Mdh1, Micos13, Atp5mc1, Resp18, Ndufb4, Ndufa1, Cdkn1c, Csf1, Csf1r, Eci1
